Organism: Homo sapiens
Source: Harmonizome dataset Tahoe Therapeutics Tahoe 100M Perturbation Atlas
Set type: drug perturbation
Association: gene-drug perturbation associations by differential expression of gene following drug perturbation
Measurement: gene expression by RNA-seq

Increased expression (100):
IGF2, SLC38A2, SAMD4A, FBF1, DLC1, ITGAV, AKAP12, HSP90AB1, VCL, PAWR, FAM107B, GPAM, ENO1, PDLIM5, EHBP1, STK17A, FN1, MAML2, DST, MBNL2, ZNF644, NKD1, SORL1, SDC4, PEG3,
PTTG1IP, SRGAP1, KIF1B, ARHGAP26, TRIO, FNDC3B, CRIM1, GK, IGF1R, NPAS2, RALGAPA2, SESTD1, LMCD1, RAI14, DCBLD2, MSI2, GMDS, PLIN2, ARIH1, SCN9A, IGF2BP2, EPS8, AFDN, OSBPL10, LRRC1,
CDH2, FAT1, SLC20A2, ATP1A4, PLOD2, ARHGAP9, PTPRM, NEDD9, PHF3, UBASH3B, PTK2, ARID5B, TBC1D8, PUM2, TM4SF1, FARP1, CHIC2, CRY1, RPS6KA3, MALT1, CP, AHSG, SIK3, PLA2G2A, USP9X,
FRMD5, ASPH, HERC4, PTPRK, SRRM1, RABGEF1, ANXA5, PDIA6, SH3RF1, AUH, MYO1E, UBR4, TPST1, GPC3, MTUS1, RBPMS, ENAH, FOXO1, PLEKHA1, ZEB1, FMNL2, DOCK4, PEG10, CAMTA1, FILIP1L

Decreased expression (100):
- APOB (apolipoprotein B)
- IGFBP1 (insulin like growth factor binding protein 1)
- SERPINA1 (serpin family A member 1)
- SERPINE1 (serpin family E member 1)
- MT2A (metallothionein 2A)
- C3 (complement C3)
- ITGA2 (integrin subunit alpha 2)
- SVIL (supervillin)
- TPT1 (tumor protein, translationally-controlled 1)
- HSP90B1 (heat shock protein 90 beta family member 1)
- DHRS2 (dehydrogenase/reductase 2)
- RPS2 (ribosomal protein S2)
- CCL20 (C-C motif chemokine ligand 20)
- RPS6 (ribosomal protein S6)
- NAP1L1 (nucleosome assembly protein 1 like 1)
- PABPC1 (poly(A) binding protein cytoplasmic 1)
- RPS24 (ribosomal protein S24)
- RBM39 (RNA binding motif protein 39)
- RPL23 (ribosomal protein L23)
- TRIM26 (tripartite motif containing 26)
- ZFR (zinc finger RNA binding protein)
- TNFSF14 (TNF superfamily member 14)
- STAT1 (signal transducer and activator of transcription 1)
- RPL37A (ribosomal protein L37a)
- SPAG9 (sperm associated antigen 9)
- RPL38 (ribosomal protein L38)
- RPLP2 (ribosomal protein lateral stalk subunit P2)
- RPS8 (ribosomal protein S8)
- PLCB1 (phospholipase C beta 1)
- RPS12 (ribosomal protein S12)
- NDRG1 (N-myc downstream regulated 1)
- B4GALT5 (beta-1,4-galactosyltransferase 5)
- DDIT4 (DNA damage inducible transcript 4)
- CTNNB1 (catenin beta 1)
- RPL11 (ribosomal protein L11)
- RPL9 (ribosomal protein L9)
- RPLP0 (ribosomal protein lateral stalk subunit P0)
- MED13L (mediator complex subunit 13L)
- KDM3A (lysine demethylase 3A)
- MRTFA (myocardin related transcription factor A)
- LCN2 (lipocalin 2)
- RPS19 (ribosomal protein S19)
- RPLP1 (ribosomal protein lateral stalk subunit P1)
- PNRC1 (proline rich nuclear receptor coactivator 1)
- RPL26 (ribosomal protein L26)
- APOE (apolipoprotein E)
- SH3GLB1 (SH3 domain containing GRB2 like, endophilin B1)
- RPL17-C18orf32 (RPL17-C18orf32 readthrough)
- HLF (HLF transcription factor, PAR bZIP family member)
- TIMP1 (TIMP metallopeptidase inhibitor 1)
- DNAJC1 (DnaJ heat shock protein family (Hsp40) member C1)
- RRBP1 (ribosome binding protein 1)
- KYNU (kynureninase)
- CLTC (clathrin heavy chain)
- RPL7 (ribosomal protein L7)
- RPS21 (ribosomal protein S21)
- RPL7A (ribosomal protein L7a)
- SLC41A2 (solute carrier family 41 member 2)
- CHST15 (carbohydrate sulfotransferase 15)
- LRRTM4 (leucine rich repeat transmembrane neuronal 4)
- GBE1 (1,4-alpha-glucan branching enzyme 1)
- GAPDH (glyceraldehyde-3-phosphate dehydrogenase)
- RPS25 (ribosomal protein S25)
- RPL19 (ribosomal protein L19)
- TGFBR2 (transforming growth factor beta receptor 2)
- RPL36 (ribosomal protein L36)
- RPL37 (ribosomal protein L37)
- KAZN (kazrin, periplakin interacting protein)
- ICAM1 (intercellular adhesion molecule 1)
- ERRFI1 (ERBB receptor feedback inhibitor 1)
- MDM2 (MDM2 proto-oncogene)
- JMJD1C (jumonji domain containing 1C)
- XPO1 (exportin 1)
- RPS13 (ribosomal protein S13)
- FBXO31 (F-box protein 31)
- MAP1LC3B (microtubule associated protein 1 light chain 3 beta)
- ITGB1 (integrin subunit beta 1)
- RPL30 (ribosomal protein L30)
- RLF (RLF zinc finger)
- EIF2AK2 (eukaryotic translation initiation factor 2 alpha kinase 2)
- HS2ST1 (heparan sulfate 2-O-sulfotransferase 1)
- RPS3 (ribosomal protein S3)
- ABCD3 (ATP binding cassette subfamily D member 3)
- HIF1A (hypoxia inducible factor 1 subunit alpha)
- HNRNPH1 (heterogeneous nuclear ribonucleoprotein H1)
- MLLT10 (MLLT10 histone lysine methyltransferase DOT1L cofactor)
- OSMR (oncostatin M receptor)
- BBX (BBX high mobility group box domain containing)
- UBXN4 (UBX domain protein 4)
- LOC112694756 (uncharaterized LOC112694756)
- CDC27 (cell division cycle 27)
- TRIP12 (thyroid hormone receptor interactor 12)
- PDGFB (platelet derived growth factor subunit B)
- CTSB (cathepsin B)
- NFKB1 (nuclear factor kappa B subunit 1)
- PHIP (PHIP subunit of CUL4-Ring ligase complex)
- CRLS1 (cardiolipin synthase 1)
- RAB1A (RAB1A, member RAS oncogene family)
- MATR3 (matrin 3)
- KLF6 (KLF transcription factor 6)

Gene list: Vismodegib_HepG2/C3A
Vismodegib perturbation in HepG2/C3A cell line (Tahoe Therapeutics)
